Selinexor _AsPC-1
Homo sapiens, Harmonizome dataset Tahoe Therapeutics Tahoe 100M Perturbation Atlas

Selinexor perturbation in AsPC-1 cell line (Tahoe Therapeutics)

Set type: drug perturbation
Association: gene-drug perturbation associations by differential expression of gene following drug perturbation
Measurement: gene expression by RNA-seq

Increased expression (100):
IGFBP3, FTH1, FGD4, OGA, EMP1, UPP1, XPO1, SDC4, TXNRD1, LMTK2, SMAD3, HSPA8, PALM2AKAP2, GPCPD1, SGMS2, ARRDC3, BNIP3L, DOCK5, SLC5A3, FAM107B, TUFT1, KIRREL1, FAM13A, ITGB8, FHL2,
FOS, SEPTIN9, SLTM, YWHAG, ACVR1, PPME1, PCCA, DOCK6, EEF1A1, LRP5, PCLO, PPP1R15A, ETS1, MCL1, PPFIBP1, PLEKHA4, UBA6, RLIM, HSP90AB1, ANXA1, LMCD1, FNBP4, HSPA4L, GABRE, TXNIP,
ABL2, GNPTAB, ELF2, ANO10, DMXL1, DENND4C, EEF2, VPS41, CTSB, MBOAT2, ADGRE5, OPTN, PDLIM1, AHR, TGM2, PDCD4, MLF1, PTPN3, CBFB, MTUS1, BIN3, ITGB1, P4HA1, MCC, ATF3,
EIF3A, APP, YTHDC1, GAREM1, ZNF462, SH3PXD2A, MRPS6, RASA3, ATP6V1H, KMT2E, PRAG1, ADM, DCUN1D3, RSRC2, CD47, RFX2, ARHGAP12, TRRAP, UGCG, STK17B, OTUD7B, HPRT1, MYH9, GPHN, DHX36

Decreased expression (100):
- ARPC1B (actin related protein 2/3 complex subunit 1B)
- TMSB10 (thymosin beta 10)
- DHRS9 (dehydrogenase/reductase 9)
- F3 (coagulation factor III, tissue factor)
- SMURF1 (SMAD specific E3 ubiquitin protein ligase 1)
- PSD3 (pleckstrin and Sec7 domain containing 3)
- RABGEF1 (RAB guanine nucleotide exchange factor 1)
- GAPDH (glyceraldehyde-3-phosphate dehydrogenase)
- SACK1A (scaffolding CK1 anchoring protein A)
- ITGA2 (integrin subunit alpha 2)
- ASPH (aspartate beta-hydroxylase)
- TPT1 (tumor protein, translationally-controlled 1)
- SLC35F3 (solute carrier family 35 member F3)
- FLNB (filamin B)
- LAMA4 (laminin subunit alpha 4)
- DIAPH2 (diaphanous related formin 2)
- ZSWIM6 (zinc finger SWIM-type containing 6)
- CD55 (CD55 molecule (Cromer blood group))
- LAMC2 (laminin subunit gamma 2)
- MAP4K4 (mitogen-activated protein kinase kinase kinase kinase 4)
- HMGA1 (high mobility group AT-hook 1)
- NPSR1 (neuropeptide S receptor 1)
- FUT8 (fucosyltransferase 8)
- LAMB3 (laminin subunit beta 3)
- ERRFI1 (ERBB receptor feedback inhibitor 1)
- FBXO11 (F-box protein 11)
- HNRNPA2B1 (heterogeneous nuclear ribonucleoprotein A2/B1)
- ZEB1 (zinc finger E-box binding homeobox 1)
- ITGA6 (integrin subunit alpha 6)
- ANXA2 (annexin A2)
- KLK10 (kallikrein related peptidase 10)
- TSC22D2 (TSC22 domain family member 2)
- RASAL2 (RAS protein activator like 2)
- TJP1 (tight junction protein 1)
- RPS21 (ribosomal protein S21)
- CEACAM6 (CEA cell adhesion molecule 6)
- VCL (vinculin)
- RRBP1 (ribosome binding protein 1)
- PABPC1 (poly(A) binding protein cytoplasmic 1)
- LMO7 (LIM domain 7)
- S100A10 (S100 calcium binding protein A10)
- YWHAZ (tyrosine 3-monooxygenase/tryptophan 5-monooxygenase activation protein zeta)
- RPL23 (ribosomal protein L23)
- LRRFIP1 (LRR binding FLII interacting protein 1)
- HERC4 (HECT and RLD domain containing E3 ubiquitin protein ligase 4)
- RPS3 (ribosomal protein S3)
- GNAS (GNAS complex locus)
- FERMT1 (FERM domain containing kindlin 1)
- RPL12 (ribosomal protein L12)
- RPL37A (ribosomal protein L37a)
- UBC (ubiquitin C)
- PITPNC1 (phosphatidylinositol transfer protein cytoplasmic 1)
- PIP4K2A (phosphatidylinositol-5-phosphate 4-kinase type 2 alpha)
- CAP1 (cyclase associated actin cytoskeleton regulatory protein 1)
- SP100 (SP100 nuclear body protein)
- RAB2A (RAB2A, member RAS oncogene family)
- RCOR1 (REST corepressor 1)
- INTS6 (integrator complex subunit 6)
- USP34 (ubiquitin specific peptidase 34)
- PERP (p53 apoptosis effector related to PMP22)
- RPLP2 (ribosomal protein lateral stalk subunit P2)
- NBEAL1 (neurobeachin like 1)
- FGD6 (FYVE, RhoGEF and PH domain containing 6)
- PDLIM5 (PDZ and LIM domain 5)
- PTMA (prothymosin alpha)
- CALM2 (calmodulin 2)
- POTEF (POTE ankyrin domain family member F)
- CCDC88A (coiled-coil and HOOK domain protein 88A)
- TMEM263 (transmembrane protein 263)
- ACTG1 (actin gamma 1)
- BIRC6 (baculoviral IAP repeat containing 6)
- SPAG9 (sperm associated antigen 9)
- PRRC2C (proline rich coiled-coil 2C)
- HSPA5 (heat shock protein family A (Hsp70) member 5)
- FTL (ferritin light chain)
- S100A4 (S100 calcium binding protein A4)
- PICALM (phosphatidylinositol binding clathrin assembly protein)
- FBXW7 (F-box and WD repeat domain containing 7)
- TM4SF1 (transmembrane 4 L six family member 1)
- ARL6IP1 (ARL6 interacting reticulophagy regulator 1)
- RPL34 (ribosomal protein L34)
- VIM (vimentin)
- AKAP13 (A-kinase anchoring protein 13)
- TAX1BP1 (Tax1 binding protein 1)
- MYOF (myoferlin)
- TMBIM1 (transmembrane BAX inhibitor motif containing 1)
- PARD3 (par-3 family cell polarity regulator)
- RALGPS2 (Ral GEF with PH domain and SH3 binding motif 2)
- LPGAT1 (lysophosphatidylglycerol acyltransferase 1)
- RPS6 (ribosomal protein S6)
- LY6E (lymphocyte antigen 6 family member E)
- CEACAM5 (CEA cell adhesion molecule 5)
- PRSS3 (serine protease 3)
- SLC38A2 (solute carrier family 38 member 2)
- MORF4L2 (mortality factor 4 like 2)
- SKAP2 (src kinase associated phosphoprotein 2)
- RPLP1 (ribosomal protein lateral stalk subunit P1)
- LOC112694756 (uncharaterized LOC112694756)
- ROCK2 (Rho associated coiled-coil containing protein kinase 2)
- RABGAP1L (RAB GTPase activating protein 1 like)
